# CPC006 VCAP 6H-ver155008-11.1

Organism: Homo sapiens
Source: Enrichr library LINCS L1000 Chem Pert
Set type: genes differentially expressed after treatment with a drug or compound
Resource: https://clue.io/

Up-regulated or higher (50):
- POLR3F (RNA polymerase III subunit F)
- NOTCH1 (notch receptor 1)
- RIMS2 (regulating synaptic membrane exocytosis 2)
- KRT10 (keratin 10)
- PLS3 (plastin 3)
- EIF5A (eukaryotic translation initiation factor 5A)
- CFAP68 (cilia and flagella associated protein 68)
- CCDC144A (coiled-coil domain containing 144A)
- PLXNB1 (plexin B1)
- SSTR3 (somatostatin receptor 3)
- PLSCR2 (phospholipid scramblase 2)
- SLC30A10 (solute carrier family 30 member 10)
- ARHGAP28 (Rho GTPase activating protein 28)
- CEBPD (CCAAT enhancer binding protein delta)
- ESR1 (estrogen receptor 1)
- CA12 (carbonic anhydrase 12)
- CLCN7 (Cl-/H+ antiporter 7)
- PKIG (cAMP-dependent protein kinase inhibitor gamma)
- DSG2 (desmoglein 2)
- CBFA2T2 (CBFA2/RUNX1 partner transcriptional co-repressor 2)
- MCUR1 (mitochondrial calcium uniporter regulator 1)
- EPS8L2 (EPS8 signaling adaptor L2)
- CDK19 (cyclin dependent kinase 19)
- SLC38A7 (solute carrier family 38 member 7)
- DBH (dopamine beta-hydroxylase)
- SRPK3 (SRSF protein kinase 3)
- PWP1 (PWP1 homolog, endonuclein)
- FBXO9 (F-box protein 9)
- ATP5MJ (ATP synthase membrane subunit j)
- ATP2B3 (ATPase plasma membrane Ca2+ transporting 3)
- EPB41L1 (erythrocyte membrane protein band 4.1 like 1)
- C5 (complement C5)
- CALM1 (calmodulin 1)
- ZWILCH (zwilch kinetochore protein)
- MLLT11 (MLLT11 transcription factor 7 cofactor)
- ACSF2 (acyl-CoA synthetase family member 2)
- CUL4B (cullin 4B)
- SLC29A1 (solute carrier family 29 member 1 (Augustine blood group))
- CLEC7A (C-type lectin domain containing 7A)
- SLC38A6 (solute carrier family 38 member 6)
- PLS1 (plastin 1)
- H2BC8 (H2B clustered histone 8)
- CCL18 (C-C motif chemokine ligand 18)
- CHRDL1 (chordin like 1)
- NAXD (NAD(P)HX dehydratase)
- SERPINB3 (serpin family B member 3)
- ATP2A3 (ATPase sarcoplasmic/endoplasmic reticulum Ca2+ transporting 3)
- PLSCR4 (phospholipid scramblase 4)
- LHX1 (LIM homeobox 1)
- CIRBP (cold inducible RNA binding protein)

Down-regulated or lower (34):
- NRG1 (neuregulin 1)
- PCLAF (PCNA clamp associated factor)
- ATP2A3 (ATPase sarcoplasmic/endoplasmic reticulum Ca2+ transporting 3)
- CCNC (cyclin C)
- B4GALT7 (beta-1,4-galactosyltransferase 7)
- HUS1 (HUS1 checkpoint clamp component)
- NALF2 (NALCN channel auxiliary factor 2)
- GINS3 (GINS complex subunit 3)
- ME2 (malic enzyme 2)
- FGA (fibrinogen alpha chain)
- CPNE3 (copine 3)
- ADAM23 (ADAM metallopeptidase domain 23)
- FOXJ3 (forkhead box J3)
- GPD2 (glycerol-3-phosphate dehydrogenase 2)
- IFT81 (intraflagellar transport 81)
- FOLH1 (folate hydrolase 1)
- IDUA (alpha-L-iduronidase)
- ADSL (adenylosuccinate lyase)
- BRD3OS (BRD3 opposite strand)
- ATP9A (ATPase phospholipid transporting 9A)
- ATF7IP (activating transcription factor 7 interacting protein)
- MAPKBP1 (mitogen-activated protein kinase binding protein 1)
- CACNB2 (calcium voltage-gated channel auxiliary subunit beta 2)
- GABBR1 (gamma-aminobutyric acid type B receptor subunit 1)
- FOXD3 (forkhead box D3)
- PODNL1 (podocan like 1)
- CRY2 (cryptochrome circadian regulator 2)
- FTSJ1 (FtsJ RNA 2'-O-methyltransferase 1)
- CCR1 (C-C motif chemokine receptor 1)
- APOE (apolipoprotein E)
- ASB9 (ankyrin repeat and SOCS box containing 9)
- ZKSCAN4 (zinc finger with KRAB and SCAN domains 4)
- GRIN1 (glutamate ionotropic receptor NMDA type subunit 1)
- APOOL (apolipoprotein O like)
